PTP4A1
Homo sapiens, Harmonizome dataset LINCS L1000 CMAP CRISPR Knockout Consensus Signatures

protein tyrosine phosphatase type IVA, member 1. This gene encodes a member of a small class of prenylated protein tyrosine phosphatases (PTPs), which contain a PTP domain and a characteristic C-terminal prenylation motif. The encoded protein is a cell signaling molecule that plays regulatory roles in a variety of cellular processes, including cell proliferation and migration. The protein may also be involved in cancer development and metastasis. This tyrosine phosphatase is a nuclear protein, but may associate with plasma membrane by means of its prenylation motif. Pseudogenes related to this gene are located on chromosomes 1, 2, 5, 7, 11 and X. [provided by RefSeq, Jun 2013] (NCBI Entrez Gene Database, 7803)

Link: https://ncbi.nlm.nih.gov/gene/7803
Set type: gene perturbation
Association: gene-gene associations by differential expression of gene A following perturbation of gene B
Measurement: gene expression by L1000 assay

Increased expression (249):
RPS4Y1, EIF1AY, KDM5D, COG7, A2M, CADM1, LGALS3BP, IFI44L, BEX1, GASK1B, SNX7, ACTG2, UQCRC2, STAT3, CYP4B1, DDX3Y, ASAP1, CCNG1, RSL1D1, CSRP3, SRSF1, IKBKE, HNMT, HACD1, ID1,
ANOS1, TCTA, ALDH1A3, DNAJA3, RTN2, TGFBR2, TENT5A, ACTA2, SMARCA1, FXYD3, HACD3, AKR7A2, TTN, ZDHHC6, TRIM22, OXA1L, USP13, GIMAP4, IDH1, APEX1, WFDC1, DHRS2, PHB2, CD93, ALOX5AP,
LAMP3, FABP7, GREB1, EXOC5, CNN3, ENTPD1, CCL20, ARHGEF6, C7, IFITM1, NID1, RGS1, MEIS2, NELL2, PKIA, DMD, ZNF652, HAL, PITPNC1, PIP4K2B, MBOAT7, FOXF1, AHCYL2, OAS1, ATP6V1D,
NEK7, COPA, HSPD1, IFIT1, ISG15, RHOBTB3, CITED2, SLC6A14, TMEM230, CANX, ABCA1, PIK3CD, ENC1, ACTN1, BPIFA1, RIPOR2, NR2F1, ARMCX2, MX2, MPHOSPH8, HLA-DPA1, ACP3, SEMA3C, CREB3L2, WIF1,
METTL9, MYLK, LAPTM4B, COQ9, LCP2, WDR7, VKORC1, ACTA1, CNN1, IFITM3, SFRP1, PEG10, FXYD6, IL6ST, GNA13, USP9Y, ALDH9A1, IFI44, DCBLD2, PADI2, NPIPB3, GDE1, DCHS1, GATA6, MGP,
SUCLG2, HEY1, TBX3, LUM, TGM2, GIMAP5, TIMP3, ALG8, YIPF5, GALNT12, COL15A1, UQCR10, GSTT1, BEX3, SEMA3A, RPS6KA3, TGFB2, ASCL1, PBX1, PTPRM, PACSIN2, TFCP2, PCYOX1L, CCNB1IP1, MAGEA3,
LY96, PODXL, ATXN1, STAM, NR2F2, MLPH, CXCL10, SMCO4, PAK1, NFATC3, PAK3, EML4, LMO2, NFE2L3, SVIL, SH3GLB1, LPAR6, CARHSP1, KCTD20, DDR2, GTF2I, ENSA, CTSH, KLRB1, IFI16,
NPM1, C1QA, LPP, ZMYND11, AKT3, ALDH3A2, DBT, NIBAN1, PHLDA1, KCNJ2, GPR171, STAC, CREB3L1, AKAP8, ADAM19, MCCC2, PUM2, DES, STARD13, PIGP, SAMHD1, IGFBP5, RPN2, PRPS2, GYPC,
DPYD, BST2, FLT1, DHTKD1, OAS2, DUOX1, TBC1D4, IFIT3, CSDE1, CLNS1A, HLA-F-AS1, NDUFAB1, CD53, EDNRB, CEP15, FKBP1A, HS3ST3A1, ANKFY1, LMAN1, ZKSCAN1, LYST, GYS1, PGC, CAPZB, ENO2,
ADAMTSL3, LDB2, GPR65, EDN3, DENND2B, NCAM1, MBTPS2, GARS1, STON1, MAOB, DNAJC13, SEC23B, MSMB, KCTD14, TNNC1, DKK1, MT1E, P2RY14, HSPB6, HAPLN1, COPS7A, PLEKHA5, RAB3GAP2, ME2

Decreased expression (249):
MAP7, AKR1C3, COMP, HOXC6, PERP, XIC, SSBP2, SCGB2A2, CXCL14, UGT2B28, TNFAIP6, SMC1A, NNMT, BHLHE41, PLAAT3, MMP1, G0S2, SLC3A1, FBLN2, AMDHD2, HTRA1, PDZK1, AEBP1, AOC1, SCGB1D2,
KRT14, ANPEP, ADIRF, ITGB4, PXDC1, LTF, PRPF4, DEPTOR, CD9, TPSAB1, KRAS, PCDH9, ALDOB, CYP1B1, DPP4, BLNK, HOXC10, ALDH8A1, BGN, H1-2, PAN2, AZGP1, POLR2D, VCAM1, AREG,
ARPC4, TPD52L1, LGALS4, APOD, S100A4, PELI1, ADD3, SLC17A3, VTCN1, HMGN3, MMP3, PIP, SFRP4, TIMM22, CTSV, INHBA, VAV3, ZNF423, PDGFA, FIS1, LRRC15, ANXA4, THBS4, CA12, CASP2,
TM4SF4, HSPA2, CYBA, ABCF1, SDC1, TMEM176B, ELN, IGLL1, CRYAB, KANK1, NDUFV1, SLC1A1, TUBA4A, CRIP1, KLK5, STK26, CKS2, PILRB, ACKR3, ALDH1A1, GAS6, FTH1, KRT6B, TIMP4, WTAP,
LACTB2, NOTCH1, DPEP1, S100A6, AKR1C1, COL10A1, RCAN1, BICC1, HSD11B1, VPS13C, SPON2, LYN, GUCY1A1, RRAGA, CD81, EIF5B, PCK1, CDKN1C, ATP1B3, MMP9, DSP, RAB40B, CLU, CD79A, SLC3A2,
FXYD2, SYNE3, TUFT1, PLEC, SERPINB5, KRT7, CTSZ, HIP1R, CILP, PTK2B, COBLL1, DDAH2, HMOX1, CCL19, HNRNPL, KRT16, KIF13B, INTS1, FGFR3, BCL2L1, MPC2, TBC1D9, EHHADH, ZDHHC11, SWAP70,
PUF60, CHEK2, PDLIM4, TES, PFKFB3, KHK, ADM, PSD3, UCHL1, HBD, SFN, F2RL1, ICAM2, GAS1, TRIM29, AMACR, CCNG2, ETNK1, JAG2, LOXL1, SEC14L2, SERPINI1, OAT, IGFBP6, CYP2E1,
MMP7, LTBP2, EVA1B, EMP3, DEF8, CXCL5, SPINK2, SIK1, DDX39A, ICA1, PLAAT4, MYO6, MMP10, COL16A1, TDO2, TXNDC9, COL18A1, LPAR1, DXO, ABCB1, ANGPTL2, SEPTIN11, IRX5, NRXN2, TENT5C,
GNG12, KLF13, ANKRD36, NUTF2, TXN, E2F2, RRAGC, ANGPTL4, CYB5A, TOB1, MEOX2, APMAP, REG3A, BAD, NUP214, RHOD, IFRD2, CTSK, CLGN, CA2, PEPD, SPINT2, ABCA2, CDK9, REG1A,
CAPN1, GRB14, JMJD6, TSPAN13, GADD45A, NRIP3, ARPC5L, KRT6A, YPEL5, TBC1D16, MFAP2, TXLNA, ZNRD2, EPS8L2, TECR, CRYL1, VAMP2, TCL1A, FCGRT, CLTB, ITIH1, PLTP, CLIC2, EFNB2
